CRCGN012_HEPG2_24H:N19
Homo sapiens, Harmonizome dataset Carcinogenome Chemical Perturbation Carcinogenicity Signatures

curcumin 20.63 um perturbation at 24 h in HEPG2 (Carcinogenome)

Set type: small molecule perturbation
Association: gene-small molecule perturbation associations by differential expression of gene following small molecule perturbation
Measurement: gene expression by L1000 assay

Increased expression (513):
ABHD4, TXNRD1, CDPF1, LRP10, SQSTM1, FOSL1, CBR1, E2F2, ALAS1, H2BC12, MLLT11, PPARG, TIMP2, KLHL21, EGR1, HMOX1, ABCB6, KEAP1, TBPL1, FASTKD5, TEX10, FRS2, KDM3A, EAPP, PRKCQ,
PPP1R13B, POLD4, ABL1, GOLT1B, RNASE7, DNTTIP2, SMAD3, INPP4B, TERF2IP, INPP1, UBQLN2, H2BC21, DNAJB2, TM9SF2, NR1H2, HSPA1A, HERC6, TUBB6, EMC3, DFFA, SLC35F2, PNKP, RBKS, CBR3, MCOLN1,
ABCC5, MYC, KDM5A, SLC4A1AP, DNM1L, TMEM50A, DHRS7, ATP11B, UGDH, KIFBP, ABHD6, MBNL1, BIRC2, GFOD1, TAF13, ZNF589, BAG3, CTSD, EXO5, PKD2L2, CHEK1, TP53BP2, IFNAR1, CDK7, TMEM156,
TWF2, EIF5A2, LCOR, GTPBP8, HTRA1, SMIM40, NUCB2, RAB27B, H2BC17, IER3, MEP1B, DNAH17, TCEA2, CLPX, SLC9A3, GNAI1, R3HCC1L, FEZF2, STX1A, MAP1LC3B, FOXJ3, NPDC1, SPSB1, KLRC3, SGCB,
GTF2H1, CTNNAL1, MTHFD2, ANO1, SLC36A1, FABP2, VSX1, PHLDA2, PRKAA1, LRP1B, GADD45A, RTCA, OSGIN1, CCL3L3, RRS1, SUV39H2, ZFP36, DBF4B, ZNG1A, FOXO4, CEBPD, TM4SF20, CYSLTR1, PURG, ULBP2,
TNFAIP8L2-SCNM1, UFM1, H2BC11, IL10RA, DUSP14, TESK1, AFF4, P2RY10, PPIE, CHIC2, COL17A1, ATP6V1D, PIK3CA, TPK1, TRIB1, ZBTB3, NLRP2B, GCLM, SLC3A2, GALR2, TRIM56, ADRA1B, EXOC6B, PSMA1, DNAJC3,
CEP97, GRN, CEP152, FGF8, ERCC5, LOC128125814, CCDC144A, TFDP2, NMU, QPCTL, DMTF1, H2BC3, IGF1R, PITPNM3, TOMM34, CTSZ, HTATIP2, ECD, KLRC1, CARMIL1, TEX12, ZNF254, TPD52L2, VPS50, GPR25,
ARL8B, MMP23B, YTHDF1, ANKRD1, HHLA2, IMPG1, IFRD1, GATA3, POU4F3, ZNF23, RPS6KA6, SMR3A, KIF24, ZNF804A, SAP30BP, JMJD6, NR2C2, C6orf89, IL5, SPATA17, POLR3C, YPEL5, KIF3A, PDCD10, AXIN1,
PROCR, GABARAPL1, HSPA1B, PPP1R2C, FOXL1, NHERF2, TIPARP, AGBL3, CCDC121, LRRC41, PRICKLE3, FSCN2, PTPRS, NRDE2, ITGAV, SNX6, LPAR4, ANKRD40CL, GBA1, MYO5A, ARAP2, CENPC, PYGO1, NGRN, POU6F2,
PBOV1, EPN2, CDHR5, OPRD1, RRAGC, RNMT, FRG1, SSX1, SMNDC1, CRYBA1, KLRC4, ZNF225, NPVF, MNAT1, FAM13C, TBC1D10C, CBARP, MBTD1, ZMYM6, CYP4F11, H2AC6, DRAP1, LMTK2, RNF25, GBX2,
MON1B, SSTR5, FKBP14, C1QL1, NUP58, CABP2, TRIM11, DMRT1, IFNA1, EIF2B2, COL19A1, SPTLC2, POU3F4, HOXD11, HSPBAP1, BRDT, MC3R, SIRT4, ZNF81, RBM34, TAPT1, KIR3DL1, DGKB, PCDHGA11, DUSP21,
DYNLT3, SAA2, JADE2, TMEM140, POU1F1, EN1, DNAJC2, RRAGA, NME8, P2RY1, MAGIX, AMDHD2, TPSD1, KRT36, DSTYK, CYTIP, DNAJB4, ZNF214, CACNA1C, DIS3, RAVER2, ZNF195, MLNR, DENND1B, FGF12,
CDHR2, LRRTM4, SHH, ZNF80, HSD17B1, ELF4, GAN, HOXB8, YOD1, PDE6C, AARS1, PRSS21, ZNF674, RBM15B, CNPY4, KHDC4, GSDME, ZNF780B, S1PR5, ADAM18, DCX, OR11A1, DOCK3, UBE2Q1, AP4E1,
PI4K2A, ZNF557, BUD31, CHRNB4, IP6K2, GLRA3, ZNF141, CRYGB, ACOXL, KISS1, SCPEP1, H2BC14, GUCA2B, LRAT, GTF2B, RRP8, SOX30, GPATCH2L, LGMN, CGB8, GJA9, FABP4, OPRPN, HOXD12, GFM1,
PDCD4, BMP7, FAABTP, VEZT, UPF3B, FAM135A, SP2, UBE2A, ZBTB33, SLC2A5, ARMCX5-GPRASP2, PPM1A, ICAM5, MAFK, TPO, AIFM2, NTN3, TSHR, GHSR, PSMC1, CLIP4, MMAB, SMR3B, PPEF2, OR2B6,
HOXD10, GPR162, GSC2, BBC3, CHRFAM7A, MINDY1, MAP7D3, H2BC9, MPL, LRRC19, ADCY10, CFAP43, SORBS3, GALR1, SOX14, H3-4, ARHGAP22, LMX1B, KIR3DL2, MCF2L2, TXNL4B, GCM2, TES, CLEC2D, IRGC,
ZNF407, CGRRF1, PACC1, ZNF391, CAPN11, IL37, FAAP24, EFNA2, FGF22, EMC7, GPR68, GPATCH1, DRD3, LNPEP, PCYT1B, IL2, IFNA8, ZBTB7C, BLMH, ELK4, PAPOLB, GPER1, DGKE, CLK3, TNFRSF11A,
EDEM1, ADAM17, GPR85, DDIT4, FZD8, GPR75, FOXE1, FFAR3, KCNJ3, MROH9, MAFG, SSTR1, ZSCAN26, UEVLD, HIC1, NTN1, KLHL36, RADX, SNX13, ARL14, SRI, NACA2, OPN1MW3, RIOK3, REL,
GMEB2, HID1, IFNA5, TWSG1, MGAM2, TBX1, TIGD6, MLLT1, KLHL24, OR2J2, KIZ, ARL15, S100A5, OR7A10, SP140, GRIK4, SIGLEC8, PRSS50, CCT6B, DDX52, THAP9, DNASE2B, IL21R, ZNF257, PDE12,
ZNF79, ZFYVE26, PTGDR2, DCUN1D2, H4C7, TUBAL3, TRPC5, RBBP5, FIP1L1, TAS2R9, CCR6, IFNW1, MAP1S, NR0B1, ARC, TNR, EIF3F, RAB33A, DCAF1, TCEAL2, SHC1, HSD17B14, IL4, SCT, RIPK1,
UVRAG, YAF2, SENP5, ANP32D, CNOT4, SUSD5, PAX8, IFNA2, AKIP1, DUOX2, TACR3, MTMR7, MEAK7

Decreased expression (247):
UBE3C, RPS4Y1, PCCB, B4GAT1, PYCR1, SLC5A6, HMGA2, USP6NL, LDHD, DNAJA3, ZNF586, CNDP2, INTS3, PGM1, RSU1, SLC7A5, MYBL2, TCTN1, CDK1, GALE, TARBP1, NIPSNAP1, RAB4A, TSPAN4, NT5DC2,
G3BP1, AKR7A2, PROS1, GET1, SOAT2, FDFT1, MELK, PECR, TPM1, MYLK, CD320, DSG2, TRAP1, MAP4K4, ISOC1, LBR, AURKB, STMN1, PYGL, GAA, ICAM3, HSD17B11, RPS5, LSM6, PGAM4,
HMGCS1, IARS2, SLC37A4, STK25, RPIA, HACD3, PAFAH1B3, FGFR4, HADH, COG2, PCBD1, VAT1, POLE2, MYL9, ENOPH1, MRPS2, ERBB2, DECR1, LYPLA1, TOP2A, NISCH, PLEKHJ1, CDC20, NUP85, SUV39H1,
PLK1, C2CD5, CCNA2, FABP5, DPH2, THAP11, AGL, PFKL, PXMP2, PSRC1, TIMM9, ALDH7A1, S100A4, SLC2A6, PLOD3, NNT, ETFB, DAG1, EGF, SPDEF, PLS1, TERT, COG7, SLC66A2, HDAC3,
CHEK2, PPP2R5E, ERO1A, MTHFD1, RUVBL1, CDK4, PFAS, ZNF318, RBFOX1, CCDC92, PEG10, CCDC86, ITGB1BP1, KLHDC2, PSME1, TFB1M, TMEM97, IDH2, PSMG1, ZNF606, POLR1G, KDELR2, HSPBP1, NUDT15, AGAP1,
LRRC20, FAAP100, POLR2I, GFUS, EVL, LRIG1, CLUH, SCARB1, HMGCR, ASF1B, SLC75A1, AHCY, ANKRD10, ANKRD27, GTPBP3, SETD3, SLC25A11, SLC25A10, AMBP, ALDH4A1, MGST2, ATAD3A, MTA1, TSEN34, AMT,
GPS1, KANK1, F3, GATM, ZNF587B, MRS2, LUM, METTL1, NUP62, RAB15, DNAAF5, PRMT1, PACSIN2, GCDH, CCND1, GAMT, MTFR1, EPB41L2, KIF4A, MYCBP, MECR, GATD3, ZNF443, ASCC3, CHL1,
URB2, OVGP1, POLA1, ARL6IP4, RHOBTB1, GOT2, PARP1, RUVBL2, CTNNBIP1, ASGR2, GCSH, MTG1, PIP4K2B, IMPA2, SSBP2, ZNF134, TRAPPC8, BIRC5, ZNF76, GOLPH3, MDN1, CAB39, MAGED1, PHB1, E2F5,
DHCR7, KCNJ2, LYZ, LOC124907782, ZNF185, ABCE1, CARS2, TRIM27, CCNB2, EIF4E, TMEM147, RPH3A, TLE1, GLDC, ALG6, ZNF419, CNNM3, MYO5C, HMG20A, KPTN, NUP93, NCAPG2, QDPR, CEP85, SH3D19,
ATP5PD, HS2ST1, ISOC2, ZNF587, ETV4, ZNF672, BRD3, POLE, ITIH3, LMNB1, ERBB3, CERK, COL1A2, RAB20, DDX3Y, PUS1, AKT1, AGPAT1, HSPB1, WDR77, TARBP2, MRPL12
